# 2-AG

Organism: Homo sapiens
Source: Enrichr library LINCS L1000 Chem Pert Consensus Sigs
Set type: genes differentially expressed after treatment with a drug or compound
Resource: https://maayanlab.cloud/sigcom-lincs/#/Download

Up-regulated or higher (244):
AADAC ABAT ABLIM1 ACAD8 ACSL1 AGTR1 AKAP12 AKR7A3 ALDH1A3 ALDH2 ALOX15B ANPEP ANXA1 ANXA10 ANXA3 AOX1 ARG1 ARG2 ARHGAP29 ASPH ATP6V1D AZGP1 BACH2 BANK1 BCL6
BEX1 BOP1 C7 CAPRIN2 CCDC86 CCN1 CD19 CD200 CD36 CD81 CDH2 CDK14 CDS2 CEACAM8 CHGB CHL1 CHST7 CHUK CILP CLC CNTN1 COL10A1 COL11A1 COTL1 CSAD
CSRP1 CSRP2 CTBP2 CXCL12 CXCL13 CXCL6 CYFIP2 CYP2E1 DAXX DDX21 DENND5A DHCR24 DHTKD1 DNAJA3 DNAJC6 DPYSL3 ECHDC3 EGFL6 EIF5A ENPP4 EPB41L3 ESYT1 F5 FBXO11 FERMT2
FKBP11 FMO1 FOXA1 FSTL1 FXYD5 FYB1 G0S2 G3BP1 GAL GCDH GNG11 GNG12 GOLGA8A GPR137B GREB1 GREM1 HHEX HMGCS1 HOXC6 HSD11B1 HSD17B6 HSPA5 HTRA1 IFRD2 IKZF1
IL7R INHBA INPP4B IRS2 JADE2 JUND KCNK3 KRT15 KRT7 KRT8 LAT2 LEPR LIMA1 LMCD1 LONP1 LPP LRRC15 LRRFIP1 LXN MACF1 MAP9 MCOLN1 MGLL MICAL2 MLPH
MPO MSMB MSMO1 MSN MT1E MT1F MT1H MT1HL1 MT1X MTUS1 MUC5AC MYH10 NAP1L2 NBL1 NEFH NOP56 NPDC1 NPTX2 NTS NUP85 OAT P2RX5 PAX5 PBX3 PCNA
PDGFRL PDZK1 PEG10 PFKFB3 PFKP PGRMC2 PIK3CD PIP PLAAT3 PLAC8 PLCL1 PLK2 PLOD2 PLXNC1 PON3 POU2AF1 PPARG PPP1R16B PRKAR2B PTEN PTGER4 PUF60 PXDN RAB11FIP2 RABGGTB
RAI2 RBP1 RET RGS5 RND3 RSRP1 RTN3 RUFY2 RUFY3 S100A12 S100A6 SC5D SCAF4 SCG3 SCGB1D2 SCGB2A2 SCRIB SEC62 SELL SETD6 SEZ6L2 SGCE SGPL1 SIRPA SLC12A8
SLC15A2 SLC1A1 SLC38A2 SLC39A14 SMARCA1 SMC1A SNAP25 SORL1 SOX11 SPARC SPINK2 SPOCK1 SPON1 SRPX SRPX2 TACSTD2 TAF1D TARP TBC1D4 TCEAL2 TCN1 TFPI2 TGFA THBS2 TM9SF3
TMBIM6 TMEM176B TNFSF4 TPM1 TTBK2 TTC39A TUBB2A UCHL1 VAMP1 VCAN VCL WASHC4 WLS WT1 ZFPM2 ZNF281 ZNF302 ZNF573 ZNF83

Down-regulated or lower (247):
USP7, GPX2, CD9, SCRG1, PLA2G2A, MAP2K6, DLX5, ARPP19, EGLN3, SERPINA1, NOTCH3, PFKL, RNH1, TRAPPC2L, CD163, SBF1, CARMIL1, COMMD10, PRAME, CYFIP1, NDP, MAP7, HSPB7, MAB21L2, HOMER1,
DES, GOLIM4, ADGRG1, FSCN1, YWHAH, AKR1B10, CDKN3, TNNI2, MOXD1, MYOT, PTCH1, CTSV, MYL1, COXFA4, PIGP, GRK2, MRPS16, FLNA, PPP1R3C, PCSK6, PTBP3, RDX, ODAM, VDAC1, ZWILCH,
ANXA4, CNOT4, ATP5IF1, KCNN4, TAGLN2, SATB2, MS4A6A, MPC1, HOXA10, PFN2, DPEP1, CHI3L1, TCIM, GDE1, PLTP, PPDPF, KLF9, ADGRE5, ACTC1, F13A1, IGFBP6, TPSB2, LAMA5, ESRP1, SLN,
METTL5, CKMT2, RWDD2B, HSPA2, RBX1, BIN1, CKM, MB, FOXD1, RNF167, TGFBR2, EIF1AY, CLCA1, EPHB2, KLF5, CRYAB, MECOM, PNKP, ACTA1, E2F2, FZD5, MSX1, CCNB1, SLC39A6, MYL2,
UGT2B17, F8, PERP, LTBP1, RASA1, MAD2L1, CFTR, CST3, GPX7, KRT20, LGR5, PLBD1, TNNC1, PYCARD, IDE, UGT8, TPGS2, UBE2E3, LEFTY1, SDC2, IMPA2, ACSL5, MYLK, ADH5, PENK,
SELENOW, FEZ2, ATP2B1, CSTB, COL1A2, BTBD3, CHST2, AKR1C3, PTP4A3, LYPLA1, PROM1, CXCL2, MAPK1, STC1, NDUFB2, WFDC2, ELN, HOXA11, HMGB3, TSC22D1, EMP3, OLA1, ITGA6, HSPA8, PLK1,
TPSAB1, STIMATE, MICALL1, SPINK1, PLN, TXNIP, VSIG4, MGP, CDCA3, PAPSS1, HSPB1, HSD11B2, CHMP4A, CCL2, TPD52L1, TMEM14B, TMEM50B, FBLN1, CYBA, CRLF1, TOMM22, S100P, CKB, IL13RA2, ID3,
KDM5D, IDH2, AKR1C1, MYH11, AQP3, SIK1, RNASE1, SERPINA3, GSN, KLHL21, TTN, CHPT1, TMPRSS4, EHF, MUC5B, RPS4Y1, RCN2, CXCR4, SLC26A2, APOBEC3B, EPHA4, TBCD, SUMO3, LMO4, GALNT12,
COX6A2, PTPRO, AK1, DDX3Y, POSTN, SYNM, KRT17, CD14, CA12, SGPP1, MYCN, COXFA4L2, FERMT1, RELB, SH3TC1, FCGRT, MMP12, KDELR1, FOXA2, GPER1, PBK, ADAMDEC1, ODC1, FABP7, TNNC2,
ID1, NDUFA6, AGR2, MYB, TGFB1, COL1A1, BSG, COQ8A, JUNB, IFITM1, CYB5B, CETN2, LAD1, P2RY14, ID2, S100A2, PSMB8, ITM2C, COMT, BAG2, AKR1C2, FGFR3
